Organism: Rattus norvegicus
Source: Enrichr library DrugMatrix
Set type: genes differentially expressed in rat or human cells and tissues after a compound
Resource: https://ntp.niehs.nih.gov/drugmatrix/

Up-regulated or higher (284):
Acat1 Acot13 Acy1 Adprhl1 Aifm1 Alas1 Aldh6a1 Amfr Ankmy2 Ankrd10 Ankrd13c Anp32a Ap2m1 Arhgap21 Arid2 Atp5f1a Atp5f1c Atp5mc2 Atp5mf Atp5pb Atp5po Bag1 Bag3 Bckdhb Bhlhe41
Bola3 Bzw2 Calm2 Cav1 Ccng1 Cct2 Cd63 Cd74 Cdip1 Cep19 Cep85 Chchd3 Chpt1 Cidea Cisd1 Cisd3 Cmbl Coa5 Cog2 Cops2 Coq10a Coq3 Coq7 Cox5a Cox6a2
Cox7b Cox8b Cpt1b Cpt2 Crat Cs Ctnnal1 Ctsd Cx3cl1 Cyb5b Ddit4l Derl1 Dlat Dpagt1 Dram2 Dsp Dync1li2 Dyrk2 Echs1 Egln1 Eif3h Eif5b-ps1 Emc10 Emc2 Emc3
Etfb Fabp4 Fam120a Fam162a Fbxw5 Fgf9 Fh Fmc1 Fth1 Fyco1 Fyttd1 Gbe1 Gclm Gja1 Glul Gpc1 Gpcpd1 Gstp1 Gypc Hccs Hdip1 Hsd17b10 Hspb7 Hspb8 Hypk
Idh3a Idh3g Igbp1 Inha Inpp5a Irak1 Itgb1 Jade1 Kars1 Kat2b Kdelr2 Klc1 Lcp1 Ldaf1 Ldhal1 Ldhb Ldhd Lgals1 Lgalsl Lhfpl6 Ltap1 Luc7l2 Macrod1 Mag Man1c1
Mavs Mdh1 Mdh2 Mfn1 Mfn2 Mif Mmp14 Mmp15 Mrpl27 Mrpl4 Mrps15 Mtss1 Mtx2 Mybpc3 Mylk3 Ndufa10l1 Ndufa3 Ndufb10 Ndufb5 Ndufb7 Ndufs2 Ndufs6 Ndufv2 Nedd4 Nek7
Nfe2l1 Nfe2l2 Nisch Nit2 Nme2 Nomo1 Npm1 Nptn Nr1d2 Nudt4 Obscn Ola1 Optn Osbpl9 Pacc1 Paics Park7 Pcca Pde4dip Pdk1 Pdk2 Pdp1 Phb2 Pitpnb Plaat3
Plec Plin3 Pln Plpp7 Pmpca Pole4 Popdc2 Ppfibp1 Ppp1cb Ppp1r14c Prdx1 Prdx2 Prim1 Prkar1a Psmb4 Psmd11 Psmd2 Psme4 Ptcd3 Ptpn11 Ptpn3 Pts Qki Rab21 Rack1
Rangrf Rbis Rbpms Rbpms2 Rcan2 Retreg1 Retsat Rgs5 Rmdn1 Rnf10 Rpl29 Rpl32 Rpl35a Rpl6 Rps17 Rps3a Rps6 Rps8 Rreb1 Rsl1d1 RT1-DMb Rtn2 Samm50 Sbk1 Scn1b
Sdcbp Sdhb Sdhd Selenoh Sesn1 Sgcb Sgta Slain2 Slc25a3 Slc38a2 Slc4a1ap Smpd1 Sod1 Son Spag9 Spop Stau2 Sypl1 Tcea3 Tceal9 Tfrc Tgoln2 Thada Timm10 Timm23
Tle5 Tmem126a Tmem14c Tmem184b Tmem65 Tmod1 Tnnt2 Tns1 Tpm1 Tpt1 Trak1 Trak2 Trim35 Trim63 Tspan12 Ttc19 Ttc7b Uba3 Ucp2 Ugp2 Uqcrh Usp14 Usp28 Vdac2 Vdac3
Vwf Washc3 Wdr13 Wsb2 Ybx1 Ywhae Ywhah Zfand6 Zfp36l2

Down-regulated or lower (316):
Ltbp4, Fbxo9, Phlda1, Selenop, Macroh2a1, Actn2, Cavin1, Rock2, Rrad, Tubb4b, Tmem147, Dkk3, Clk3, Myadm, Pyroxd2, Smtn, Hspa8, Rps11, Sln, S100a4, Pnp, Nap1l4, Psme2, Atp6v1c1, Prph,
Banf1, Mrps7, Mrpl53, Timp4, Mrpl9, Col2a1, Ybx3, Sparcl1, Cryab, Txn1, Sh3bgr, Psma4, C18h18orf32, Acadvl, Kank1, Tppp3, Grpel1, Alpk3, Tfdp1, Plpp3, Casq1, Alas2, Tacr1, Sub1, Hcfc1r1,
Pxmp2, Akr1a1, Shmt2, Btg2, G0s2, Cavin2, Mgat3, Csde1, Tagln, Selenof, Hprt1, Dnlz, Kcnk3, Arf4, Zeb1, Tob2, Srsf11, Cox10, Chd8, Tmem38a, Trim72, Zfp36l1, Ndufa5, Htra1, Lamp2,
Tmem263, Rnf114, Dynll1, Dst, Ccdc47, Ccdc80, Hrg, Enc1, Mxd4, Id3, Adam15, Atp5mc3, Ndufaf8, Tgfb3, Pkp2, Acads, Csrp1, C1qbp, Anxa5, Acta1, Pmp22, Rraga, Rarres2, Pmvk, Nptxr,
Hk1, Agl, Eif2s1, Gpx3, RGD1561181, Snw1, Rab11b, Sod2, Htra3, Ppm1a, Dpp7, Tmed2, Itga7, Rpsa, Emc6, Ddx27, Gnpat, Ccn2, Aoc3, Tprg1l, Fkrp, Smim7, Fam111a, Rnf7, Pdlim1,
Xirp1, Postn, Per1, Mfap5, Psma1, Dot1l, Ahdc1, Obscn, Lmcd1, Tgm2, Mrps24, Tpm2, Rps19, Txnip, St3gal6, Atp5mc1, Napa, Mfge8, Selenow, Ube2b, Ccni, Pcsk6, Pabir1, Acaa2, Brd2,
Hspb6, Ccnd2, Stmp1, Armcx3, S100a1, Inhbe, Bmal1, Nlgn2, Hspe1, Fez2, Col4a1, Dennd5a, Csrp3, Ndufb11, LOC685548, Snrpel1, Baat, Glod5, Psmd13, Btf3, Canx, Usp5, Ppp2ca, Lrrfip2, Mrpl16,
Pcolce, Hadh, Ppp1r9b, Degs1, Pdlim3, Stat3, Ehd2, Tubb5, Mrpl28, Cstb, Col4a5, Gadd45a, Myl3, Mrpl15, Acadl, Slc25a4, Hspa5, Tpm4, Copb2, Atg16l1, Papss1, Cox18, Rpl12, Hand1, Atp1b1,
Ndufaf3, Rpl23, Guk1, Clpx, Tmpo, Psme1, Ece1, Ptp4a3, Kgd4, Hip1r, Penk, Os9, Adamts1, Psmb10, Bcas2, Nnt, Pkdcc, Hmga2, Bpgm, Hibadh, Cycs, Atf3, Cops9, Pecr, Psmd4,
Nrep, Maged2, Mmp2, Pklr, Atp5f1d, Rnasek, Irf9, Cops6, Immt, Churc1, Sorbs2, Gda, Tsc22d4, Rtl8a, Cavin3, Scn7a, Fos, Tmem256, LOC120101643, Uqcc2, Sec11a, Igfbp5, Maf1, Ppp1ca, Psmb3,
Pnpla2, Slc49a4, Ehd4, Itgb1bp2, Ibsp, Mgp, Dab2ip, Col14a1, Acadm, Rpl39, Abra, Stx17, Cfl1, Ctss, Phospho1, Babam2, S100a16, Jup, Ttc1, Glmp, Rhoa, Col5a1, Psma6, Depp1, Rpl10a,
Tardbp, Ppp1r3c, Cox7a2l, Pan3, Plcd1, Fbln5, Cox19, Psmb7, Cyp4b1, Arf5, Plat, Sf3b2, Rhoc, Eln, Lage3, Sparc, Mrps33, Tnfrsf12a, Phldb1, Col6a1, RT1-Da, Rps15, Pkig, C1qb, Mpc1,
Sert1, Cdkn1a, Jtb, Ilk, Lrpprc, Vim, Hmgb1, Pdk4, Cebpd, C1qc, Bsg, Ptgis, Col5a3, Nfib, Gnb1, Pfdn5

Set: Glyburide-1500 mg/kg in CMC-Rat-Heart-5d
